Organism: Homo sapiens
Source: Enrichr library LINCS L1000 Chem Pert
Set type: genes differentially expressed after treatment with a drug or compound
Resource: https://clue.io/

Up-regulated or higher (79):
ABHD4, ADIRF, AGR2, AKAP8L, ATP2B1, BAG6, CADM1, CAV1, CCDC92, CD55, CDIPT, CES1, CLDN10, CNN1, CRIP1, CTSA, DEFB1, DUSP1, DYNLT3, EXOC1, F13A1, FGG, FLNA, GAA, GSN,
H2AC6, H2BC5, H3C10, HSD17B11, HSPA1A, HSPB8, HTATIP2, IDS, ILK, ISCU, LAMP1, LAMP2, LPIN1, LSR, MAOA, MAP1LC3B, MET, MYO6, NPTX2, P4HTM, PECAM1, PGAP6, PIGP, PLXNB2, POLD4,
RABAC1, RBKS, RFX5, RHOB, SCAND1, SCD, SFXN3, SHC1, SNAP25, SPAG4, STC1, SYT1, TFPI, TIMM22, TIPARP, TMBIM6, TMEM59, TPP1, TSPAN4, TUG1, TXNIP, TYMP, UBE3B, UCHL1, USP34,
VCL, WDR45, WDTC1, ZMYND8

Down-regulated or lower (129):
- SLC7A5 (solute carrier family 7 member 5)
- ZWINT (ZW10 interacting kinetochore protein)
- TFDP1 (transcription factor Dp-1)
- DNAJC9 (DnaJ heat shock protein family (Hsp40) member C9)
- DHFR (dihydrofolate reductase)
- BCHE (butyrylcholinesterase)
- MTHFD2 (methylenetetrahydrofolate dehydrogenase (NADP+ dependent) 2, methenyltetrahydrofolate cyclohydrolase)
- EZH2 (enhancer of zeste 2 polycomb repressive complex 2 subunit)
- PRG2 (proteoglycan 2, pro eosinophil major basic protein)
- LSM6 (LSM6 homolog, U6 small nuclear RNA and mRNA degradation associated)
- ZFP36L1 (ZFP36 like 1 zinc finger CCCH-type)
- PHGDH (phosphoglycerate dehydrogenase)
- RRM2 (ribonucleotide reductase regulatory subunit M2)
- PCLAF (PCNA clamp associated factor)
- SPRY2 (sprouty RTK signaling antagonist 2)
- GCH1 (GTP cyclohydrolase 1)
- NEK2 (NIMA related kinase 2)
- PDE4B (phosphodiesterase 4B)
- CDCA4 (cell division cycle associated 4)
- DIPK1A (divergent protein kinase domain 1A)
- STMN1 (stathmin 1)
- GINS2 (GINS complex subunit 2)
- RFC4 (replication factor C subunit 4)
- NPM1 (nucleophosmin 1)
- RANBP1 (RAN binding protein 1)
- TOP2A (DNA topoisomerase II alpha)
- RAD54B (RAD54 homolog B)
- PSD3 (pleckstrin and Sec7 domain containing 3)
- FEN1 (flap structure-specific endonuclease 1)
- CTSH (cathepsin H)
- PLEKHJ1 (pleckstrin homology domain containing J1)
- CDK1 (cyclin dependent kinase 1)
- DCK (deoxycytidine kinase)
- IGSF3 (immunoglobulin superfamily member 3)
- MCM4 (minichromosome maintenance complex component 4)
- PDGFRA (platelet derived growth factor receptor alpha)
- DLK1 (delta like non-canonical Notch ligand 1)
- SUV39H1 (SUV39H1 histone lysine methyltransferase)
- H4C3 (H4 clustered histone 3)
- MCM10 (minichromosome maintenance 10 replication initiation factor)
- PACSIN3 (protein kinase C and casein kinase substrate in neurons 3)
- CDK4 (cyclin dependent kinase 4)
- OAT (ornithine aminotransferase)
- MCM6 (minichromosome maintenance complex component 6)
- NR2F1 (nuclear receptor subfamily 2 group F member 1)
- LMNB1 (lamin B1)
- H2AZ1 (H2A.Z variant histone 1)
- CENPU (centromere protein U)
- MCM7 (minichromosome maintenance complex component 7)
- SERPINB5 (serpin family B member 5)
- ANP32E (acidic nuclear phosphoprotein 32 family member E)
- COMP (cartilage oligomeric matrix protein)
- HMGB2 (high mobility group box 2)
- SERPINE2 (serpin family E member 2)
- LIG1 (DNA ligase 1)
- TMEM47 (transmembrane protein 47)
- ANXA3 (annexin A3)
- HBEGF (heparin binding EGF like growth factor)
- BIRC5 (baculoviral IAP repeat containing 5)
- MCM3 (minichromosome maintenance complex component 3)
- PCNA (proliferating cell nuclear antigen)
- MCM5 (minichromosome maintenance complex component 5)
- TYMS (thymidylate synthetase)
- SLBP (stem-loop histone mRNA binding protein)
- H2AX (H2A.X variant histone)
- FTH1 (ferritin heavy chain 1)
- HOXB6 (homeobox B6)
- CLC (Charcot-Leyden crystal galectin)
- GINS1 (GINS complex subunit 1)
- MYBL2 (MYB proto-oncogene like 2)
- LMNB2 (lamin B2)
- KIF15 (kinesin family member 15)
- KIF11 (kinesin family member 11)
- FABP5 (fatty acid binding protein 5)
- COL10A1 (collagen type X alpha 1 chain)
- IGL (immunoglobulin lambda locus)
- AEBP1 (AE binding protein 1)
- FGFR3 (fibroblast growth factor receptor 3)
- HPRT1 (hypoxanthine phosphoribosyltransferase 1)
- HELLS (helicase, lymphoid specific)
- PTGDS (prostaglandin D2 synthase)
- S100A1 (S100 calcium binding protein A1)
- ATAD2 (ATPase family AAA domain containing 2)
- THBS2 (thrombospondin 2)
- CDC45 (cell division cycle 45)
- YKT6 (YKT6 vesicular SNARE protein)
- NUSAP1 (nucleolar and spindle associated protein 1)
- CDC25A (cell division cycle 25A)
- SORBS3 (sorbin and SH3 domain containing 3)
- TFRC (transferrin receptor)
- ZFPM2 (zinc finger protein, FOG family member 2)
- LTF (lactotransferrin)
- RFC2 (replication factor C subunit 2)
- MCM2 (minichromosome maintenance complex component 2)
- CENPF (centromere protein F)
- DEK (DEK proto-oncogene)
- SYNCRIP (synaptotagmin binding cytoplasmic RNA interacting protein)
- PDLIM1 (PDZ and LIM domain 1)
- SLC4A4 (solute carrier family 4 member 4)
- CDC6 (cell division cycle 6)
- ASF1B (anti-silencing function 1B histone chaperone)
- RRM1 (ribonucleotide reductase catalytic subunit M1)
- PLAUR (plasminogen activator, urokinase receptor)
- SPARC (secreted protein acidic and cysteine rich)
- DSCC1 (DNA replication and sister chromatid cohesion 1)
- CDC42 (cell division cycle 42)
- GSTT1 (glutathione S-transferase theta 1)
- DTL (denticleless E3 ubiquitin protein ligase adapter)
- EIF4EBP1 (eukaryotic translation initiation factor 4E binding protein 1)
- SKP2 (S-phase kinase associated protein 2)
- TLCD3A (TLC domain containing 3A)
- PRC1 (protein regulator of cytokinesis 1)
- NES (nestin)
- COL1A1 (collagen type I alpha 1 chain)
- CEP55 (centrosomal protein 55)
- EFS (embryonal Fyn-associated substrate)
- MATN2 (matrilin 2)
- ZNF22 (zinc finger protein 22)
- RHOBTB3 (Rho related BTB domain containing 3)
- RAD51 (RAD51 recombinase)
- CD36 (CD36 molecule (CD36 blood group))
- NOP56 (NOP56 ribonucleoprotein)
- TK1 (thymidine kinase 1)
- MAD2L1 (mitotic arrest deficient 2 like 1)
- SULF1 (sulfatase 1)
- POLE2 (DNA polymerase epsilon 2, accessory subunit)
- USP1 (ubiquitin specific peptidase 1)
- FANCI (FA complementation group I)
- ARL4C (ARF like GTPase 4C)

Gene set: LJP009 HCC515 24H-PF-3758309-0.12
